Transcriptome-Analysis Ulcerative Colitis Intestinal GSE102746 1
Homo sapiens, Enrichr library RNAseq Automatic GEO Signatures Human

Study: GSE102746
Set type: genes differentially expressed between conditions of a GEO RNA-seq study

Up-regulated or higher (250):
SLC44A3-AS1 PAQR8 RAPGEFL1 HLA-DQA1 CDC73 UBE2V1 KIAA0319 SORT1 WDFY3 DNMBP PDPK1 PRAC2 PRDM2 PNPLA3 ZZEF1 MBTPS1 PLEKHA4 C22orf46P AP000347.2 UBE2B ACVR1 C2CD3 MT-CO3 ZFAND3 FTH1P7
KDM2A FDPSP7 SPPL3 RHOV PLA2G2A EVI5 TTLL6 MARK2 PODXL COMMD7 EPB41L1 HMGB1P14 PHACTR4 TLN2 TRANK1 SGPP2 VPS53 HIVEP3 KIF3B RALGPS1 TRIM14 PARP15 KLF3 BPTF LARGE1
TSPAN14 TACC2 FAM3C EIF2S3B DENND2B WBP1L GBF1 ASXL2 PRSS35 FNBP1P1 TRA2A ARMH3 MTATP6P1 OR7E14P FAM193A SH3PXD2A GAL3ST4 RNF24 SYNJ1 BACE1 RAB7A MT-CO1 KRAS PDLIM1 CSTPP1
MTRNR2L12 ZNF407 ANXA11 PTMS FMN1 MYLK VANGL2 CHMP4B ATP6V0A1 OSMR CMIP MARF1 MT-ATP8 EP300 ATXN2 WIPF2 MIDEAS ZNF580 NOTCH2NLA NUMB HOXB13 SECTM1 MUC4 NIPAL3 CCDC69
BCLAF3 LPAR5 TULP4 FNBP1 SPATA31H1 BAZ2A STPG4 CXXC5 NEK1 MT-CO2 PHF21A RIN2 FTH1P8 GOLM1 ACTR2 VAMP8 GTF2IP1 ZNF318 ITGB1BP1 DHRS12 GPR107 TRIM56 ABRAXAS1 MYO5C ZC3H13
PCYOX1 DCN RP11-43F13.1 WASL ARHGAP35 CHD3 SEPHS2 CRACD RCAN3 AK3P5 MFAP3L SLC22A23 SEC24C MAP2K5 ZNF512 C2CD4A SLC24A1 PDE9A KIF1B FAM241A SPDYE16 KCNJ15 SLC16A2 VPS13D PPP1R10
ABCA13 SHANK2 SIDT1 KLF5 ANXA8L1 FTH1 SEC62 LMTK2 TMEM164 NIPBL ARPIN KCNJ6 LRRFIP1P1 KIAA1217 SYNJ2 CDA ZNF704 MTRNR2L4 SEMA5A HES2 RNF213 NCOA6 CFB HK1 INPP5J
COBLL1 MT-CYB PTCH1 MT-ND2 LRRFIP1 EPAS1 NDFIP1 TRIL ERC1 KIT BRPF3 XYLT1 ANKRD13C-DT NPAS2 SIK3 UXS1 HNRNPH3 ZFYVE9 RNF152 ATP1A1 YWHAB SIN3A CTDSP2 SEMA4G RP11-568K15.1
MYORG R3HDM2 SPCS2 SSBP3 DSP SPATA6 SLC44A2 PLCE1 PIK3C2B IKZF5 MT-ATP6 S100A10 TM9SF4 ANXA4 TENT5C SEC16B ABCA12 DDX3X ARHGAP17 RNF214 FTO MT-ND3 TRIM66 MYD88 C2CD5
COBL PPM1L PRKCE HNRNPUL2 PPP1CB AC069513.1 MAP1LC3B2 RAC1 KLF6 SPDYE15 TSPAN11 MFSD6 SYNRG C3orf70 PLEKHG1 IFNAR1 BARX2 PRKACA MT-ND4 BTBD7 ABO LCMT1 ARHGAP32 BMPR2 VIPR1

Down-regulated or lower (250):
AAAS, AB019441.29, ACP1, AIRIM, AP1S1, APEH, APTX, ATP5ME, ATP5MF, ATP5PD, ATP6V1F, BNIP1, BOLA2B, CCT2, CCT3, CCT4, CCT8, CD9, CDC25A, CDK2, CEBPZ, CENPU, CEP20, CEP76, CEP85,
CHCHD2, CINP, CKLF, CKS1B, CKS2, CLCC1, CLP1, COX14, COX17, COX6B1, COX7C, CTSV, CWF19L1, DDB1, DDX23, DDX24, DDX47, DPPA4, DRG1, EARS2, EBP, EIF2B3, EIF2B5, EIF2D, EIF3D,
EIF3I, EIF6, EMG1, ENO1, ENPP3, EXOSC10, EXOSC7, FADD, FAH, FAM32A, FASTKD2, FBL, FDXACB1, FGF23, FKBP4, FSAF1, FTL, FUBP1, GABRA4, GATC, GEMIN2, GLA, GLRX3, GNL3, GPANK1,
GPM6A, GPX2, GRPEL1, H1-3, H2AZ1, HACL1, HAUS2, HAUS6, HAX1, HDGF, HSPA14, HSPD1, IL12RB2, IMP3, INTS10, KARS1, KLHL15, LAP3, LIN9, LIPM, LSM3, LSM4, LYAR, MAD2L1BP, ME3,
METTL2B, METTL3, MPDU1, MRM3, MRPL14, MRPL17, MRPL21, MRPL24, MRPL27, MRPL32, MRPL39, MRPL49, MRPL51, MYRIP, NDN, NDUFB4, NDUFS5, NEDD8, NIPSNAP1, NIT2, NME1, NME2, NOL11, NOP10, NPM1,
NUP35, NUP37, NUP58, NUP85, ORMDL3, PA2G4, PCID2, PDCL, PDGFC, PET100, PFDN1, PFDN5, PHB1, PHB2, PHF5A, PINX1, PIR, PLEK2, PLLP, PNP, POLD3, POLE3, POLR1H, POLR2H, PPAT,
PPIA, PPIE, PPIH, PREB, PRPS2, PSENEN, PSMA5, PSMA7, PSMB1, PSMB3, PSMB4, PSMD14, PSMD4, PSMD8, PTPMT1, PTTG1, RAB8A, RABEPK, RACK1, RFC2, RFXANK, RNF41, RP11-343C2.9, RP11-423H2.1, RP11-641D5.1,
RP3-461F17.3, RPL10, RPL10A, RPL14, RPL19, RPL23, RPL26L1, RPL27, RPL32, RPL37A, RPL3P4, RPL4, RPL41, RPL7A, RPL9, RPLP0, RPS10, RPS10-NUDT3, RPS11, RPS17, RPS8, RPSA, RRN3, RUVBL1, SCNM1,
SELENOH, SENP3, SINHCAFP3, SKIC8, SLC25A28, SMIM26, SMIM31, SNRPB2, SNRPC, SNRPD2, SNRPN, SNURF, STAP2, STEEP1, SYNJ2BP-COX16, TAF4B, TBC1D14, TCEAL8, TFB2M, TFIP11, TGIF1, TLR4, TMA16, TMA7, TMEM101,
TMEM126A, TMEM147, TMEM14B, TMEM258, TMSB10, TPI1, TRMT11, TRMT112, TTC9C, UBA52, UBE2T, UQCR10, UQCRQ, USF1, UTP18, UTP6, VPS25, VPS72, WDR46, WDR75, XRCC6, YRDC, ZDHHC4, ZNF670, ZPR1
